Organism: Homo sapiens
Source: Enrichr library RummaGEO DrugPerturbations 2025
Set type: genes differentially expressed after treatment with a drug or compound
Resource: https://rummageo.com/

Up-regulated or higher (1221):
UGT1A1 MRPS27 CHST9 TRIM69 BMPR1B NME7 CEP112 TLR3 CHID1 MCM6 ZFPM2 VPS45 CDKN3 AK4 SLCO1B1 SORL1 WNT7A VMP1 DHX15 HSD17B4 CEMIP GSDME AP4S1 ATRN DENND1B
SERINC5 ADAM22 METAP2 SSPN SLC44A1 CACNA2D3 DIS3L2 CTPS2 MMP13 CXXC5 PRKCA PLEKHA7 CRACR2A ALDH3A2 PPP3CA PDGFA OSBPL10 ITPR2 KMT2C ABTB3 GALNT11 MMP10 RBM44 SPG11 RPL7
H2AC6 SSU72 BCAS3 MCTP2 R3HDM2 FAM114A2 CEP63 NRF1 CPEB3 SULF2 EXOC2 NTPCR EYA1 SERPINB4 THSD7A PRKCQ CLYBL TCTN3 DARS2 KLF12 CD109 GATB HTR7 PPM1L GRIK5
CAMKMT CCNY DRC11 SLC9A7 PBX1 NFS1 ZDHHC3 CEP128 NRP2 SLC25A21 PLXNC1 GRB10 ZFYVE9 NFIA IL1RAPL2 EPB41L4A CDK14 TRDMT1 TRIM22 AHCYL2 ARL15 DNAH1 CAPZB CKMT1A OARD1
FOXQ1 LDHB CD82 SMARCA2 GAREM1 BUB1 TMEM168 PTPN2 ALG9 SOX7 PATJ COG5 TCF12 NR3C2 ARHGAP19 UBAC2 PPIL6 ENDOD1 DPP4 MARCHF8 PPP2R2B CPPED1 ESX1 GTF2I AKR1B10
SNX12 VCF2 RAP2B DNAAF9 PTTG1 SEPTIN9 KPNA2 USP40 NHS RSAD1 NALF1 FHIP1A CCDC85C VWA8 NDUFA10 THADA ERLIN2 KIAA1549L MSI2 ACBD6 HEMK2 MBNL3 VTI1A ASCC1 DPH6
EHMT1 SLC1A3 GJB2 DHRS2 RASGRF2 S100A2 MMACHC DSCAM CDCA8 SMAD3 EDIL3 KIF26B CDCA7 IRF6 ILF3 LRRC28 SYTL5 MYO5A CENPE FGFBP1 FBXL17 ELOVL6 XXYLT1 BACE2 ATP8B1
CTNND1 ADGRL3 FER COA5 SLC2A13 MYO10 EIF3H PTPRK SLC4A4 CDK19 RAN MGAT5 CPVL ZSWIM5 F8 RPS6 LRATD1 NBDY SAP30L BBOX1 DERA SLC39A10 STEAP3 ZNF407 UTRN
TANGO6 ITFG1 MEIS2 SLX4IP SSBP2 PABPC1 LTBP3 SYT1 PRLR MAP3K4 ALDH1A3 HMMR MED27 METTL15 RASAL2 PLD5 PTGFRN SLC10A7 ANKH RAD51B DRC9 EXT2 SORCS2 SPATA17 TAMM41
FMNL2 HIBADH EPHB2 NCKAP5 VPS41 DIP2C NLGN4X RPS6KC1 NCOA1 LPA TMT1A KATNIP NRG4 MICU1 RAPGEF4 ACAD10 NTM CHORDC1 MRPL48 MAT2A LSAMP TADA2A PPARG ADAM23 CNGA1
TRHDE NIBAN1 GRIA1 MIPEP AMN1 FNDC3B SPA17 EHBP1 ARHGAP21 ACKR3 NUP37 RNF170 CMIP RUMY2 ENOX1 ABCC4 PEX5L FYB1 TYSND1 CCDC171 EIF4B SPOCK3 UNC13B JARID2 SIPA1L1
PLA2R1 CD86 RHOT1 ATXN7L1 UVRAG MYOF GBP4 LNP1 ARHGAP26 SATB1 TENM4 GBE1 HMGCS1 USP22 ZHX2 PIF1 KIAA1671 DPYD DDX10 TNFSF10 UGT2B7 PPFIA4 AK2 CANX SLC8A1
INSIG1 MMP16 MAPKAP1 LHPP TMEM117 ARHGAP24 MOB3B PTPRJ LYRM4 CYP4V2 ACP3 PSRC1 MRPS14 FAT2 RHOA PDGFC TBC1D5 GAS2L3 BTN3A1 CRPPA CREB3L2 SDCCAG8 ANKRD22 GXYLT2 XRCC4
NEO1 NFIX FARP1 INPP5A NTN1 DMAC1 ZMIZ1 BBX SMAD6 AFAP1 NR6A1 CADM2 GGACT MMAA COLEC12 CPT1A HDAC4 NSMAF ADCK1 ATG10 LFNG ZNF608 FDFT1 ATP5F1A RACGAP1
SLC35D4 DNER RSRC1 CAMK1D CDC42EP4 PLEKHG1 SULF1 ARSJ VDAC1 PARVB ULK4 HNRNPC CARS2 GNB1 TENM2 ZBTB12 TMEM232 OTOGL PCCA SORBS2 ARID1B LINGO2 GABPB2 LNX1 ZRANB3
STS CDH13 SOX2 ESR1 CKAP4 SAMD12 IARS2 SUMF2 STK24 MALL SH3GL3 GLT8D1 PTMA ROBO1 FGF13 GALNT18 ASPM BACH2 PDIA3 NUP35 OSGEPL1 PLK1 NDUFAF2 SLC9A9 METAP1D
CDRT4 SFMBT2 PCDHB16 CFH ID1 MMAB TMX2 UNC5B PRR11 TMTC1 GRAMD4 SYT14 RAB38 MPP7 MTUS1 NUDT3 FRMD5 FBN2 TBCD HMCN1 SH3RF2 SETBP1 PLXNA4 TTLL11 LRP1B
JAZF1 HECW2 DPH5 GLIS3 ANP32A ATXN1 ACOT13 GLI3 ATG7 CHST11 ZNF22 DAZAP1 RASA3 COQ5 H2BC5 CTIF FTO CNTNAP3B MMP28 PIGN TMTC2 ERAP1 TBL1X CACHD1 KCND2
MAP2K6 ATXN10 PDE10A REV1 UTP14C COPG2 FAAH2 TAFA2 FSIP1 RTN4IP1 ADGRL2 FBXO36 FOXN3 EXOC6B TTC27 ZFC3H1 ZC3H12B TLR6 TBC1D19 L3MBTL3 GPR87 AGAP1 TTC7B ERP44 MLLT10
FHIT CUX1 CCDC3 GNA12 ADAM12 PEDS1 NALCN SSBP3 TMEM164 AFG2A TCF7L1 NHSL2 BANK1 DTWD2 S100A8 TMEM248 INO80 LARS1 PITPNM3 OVCH2 ST8SIA1 IFT74 ZCCHC7 MAP2K5 WDPCP
NDRG3 HNRNPR COPS7A FOXP2 ANK2 EXT1 FCHSD2 MCC TIGD1 SAMD13 SUGCT MSRB3 EPSTI1 BHLHE41 AGPAT3 DISC1 ARHGEF3 SERPINB13 VPS36 BORA CLMN KDM4C TBC1D22A BABAM2 ATP8A2
HADHA DIAPH2 ASTN1 ERMARD NETO1 PCDH7 ESRRG BTN3A3 VTI1B PCDHGA5 ARHGAP28 NACA ROBO2 C1orf74 LONP2 TBCK TUSC3 SLC36A1 PRPF38B HDAC8 SRI MCCC1 SOX5 AURKA ZNF488
GPM6A GNGT1 SEMA5A XYLT1 DSC3 HOMER2 PABPC4 PYROXD1 NTRK2 DKK3 S100A10 GPSM2 ANK3 ACYP2 ZNF438 PLCE1 CASK RNF150 RPL3 ANP32B ERGIC1 SLC24A1 GEMIN8 MPZ NCAPD2
BMX CDK5RAP2 ELP4 DOCK2 BLMH CDH4 H3C7 PRKCSH PPARGC1B NF1 PRSS12 NUBPL RIPK4 KCNQ5 LUZP2 S100A7 CRADD SMDT1 ARHGAP10 EPHA3 AKAP6 AFAP1L2 RNF103-CHMP3 FABP4 TSPAN31
CNIH3 BMP3 METTL25 HSPA8 DOCK4 UNC5C EDAR VAV2 RGS5 ZDHHC14 ST6GALNAC3 TDRD3 RSU1 PLXNA2 H4C15 FAF1 BUB1B CMSS1 DDR2 ACACA NHEJ1 NUCKS1 FAM120B HIGD2A UMAD1
PTPN13 NAALADL2 EDEM1 UBE2E2 CARD16 ZBTB5 LRRIQ1 MAP3K5 PADI3 PPM1E PMP22 TACSTD2 DLGAP5 LPP DSG3 PLXDC2 XPR1 TLL1 MAMDC2 PPFIBP1 MYCBP2 LARS2 SIPA1L2 S100A9 TYW1
IRAG2 IGF1R PIR CYP4F3 AMER1 HTRA1 ICA1 MAML3 TRERF1 SYT15B SOX21 FOCAD PSD3 SND1 ARHGAP35 PARD3 PTHLH SH3KBP1 MCM9 PTK2 PGK1 MTA3 CPED1 MBD5 ANKRD6
PUM1 WWOX SERGEF GALNT15 HMGB2 TRIM44 TAPBP BDKRB2 TCHP POLA1 LDHA NDST1 SLITRK6 CLCA2 KIF13A PTPRG DIP2B STN1 PMEPA1 C2CD2 TRMT10A SACK1D WDR77 HSPA5 FBXL13
LGALS12 REPS2 HOXC4 HLCS HNRNPD DCHS2 CCNB2 DHFR2 FPGT-TNNI3K SERPINB3 LTBP1 CYP1B1 KLHL13 NEK11 SCAPER OMA1 NUDT13 MAN1A2 SLC39A11 TMED3 CHCHD3 ALCAM FRMD4B KCNMA1 SLCO3A1
KIAA0586 ZSWIM7 CCDC191 EIF4G3 VAV3 COQ3 SBF2 ADGRF1 LMNA SUPT3H SFPQ NSMCE2 NCOA2 FAM120C ENTPD5 PEPD SVBP STK33 TRAT1 SWT1 KIAA1217 SNX29 ITGA6 CNKSR3 AQP3
PRORP RPL15 UGT1A6 SCGB1D1 ELAPOR2 RUMY3 IGF2BP2 ERLIN1 CD9 CAMK2D ATF6 CELSR1 TMSB4X FDXACB1 OTUD7A GALK2 GMDS CCNB1 CCDC102B ZNF704 INAFM2 KIF4A TMEM71 SH3PXD2A MPG
DOCK7 PEX2 AKAP3 CCDC146 PHKB SPATS2L KLRG1 PTCHD4 THSD4 PAFAH2 ADSL PARN DENND1A BICC1 FAM168A DOCK1 DEPDC1 WASHC3 DNM3 NTF4 FITM2 EGFR CA10 MXRA5 FST
SFSWAP WDR70 KIAA0930 FBXL20 TXNDC5 BTN3A2 ZSCAN5A CKAP5 SCD ZFAND3 ANKRD31 CDCA3 NBAS CENPA CDKAL1 YWHAE SUCLG2 LYST NPM1 MED13L COPZ1 GALNT5 IGFBP3 TBCE VANGL1
ENOX2 FGGY ACTL8 SQLE VPS8 CENPP AK1 ATP8B4 SCFD2 LMNB1 RBMX UGT1A10 LAMA4 RBM47 NTN4 RANBP17 ALG14 LRBA IFI16 KCTD1 BBS9 DNAH6 MPPED2 MMP7 IMMP2L
XDH RPS7 ASH1L WASHC5 H1-0 ST3GAL3 RALGAPA2 MED12L FANCC THSD7B CADPS2 ADGRA3 NEBL DEPDC1B CD226 CNTNAP3 CILK1 KLHL29 KLF7 SVIL TAOK3 CDC20 ASCC3 DNAH12 TSEN2
KIAA1328 PDE4D LEPROT ENOSF1 ERC1 HMGB3 RUMY1 SPTLC3 TDP1 TARBP1 MRTFB SCPEP1 ASB2 COMMD10 GPHN RBMS3 CDC25B DCAF4 MRRF EARS2 KCNH8 DYRK4 LPAR3 PKP4 TANC2
HS6ST2 ABO XRCC5 CEP70 CD44 PDIA6 ABCB5 CFAP20DC ZNF285 COPB2 FAM20C CACNA2D1 TULP4 SPACA6 SHANK2 SLC26A4 CNNM2 RIMS2 EXOC4 CUBN ADORA2B TRIM6-TRIM34 ZNF750 ANTXR1 HNRNPA2B1
SRSF8 AP2B1 SPIDR RNF152 ARMH3 AIMP2 CCBE1 NLGN4Y DRC8 DGKI ZCCHC2 INPP4B SLIT3 EIF2B3 RNLS MTHFD1L MYO3B PLA2G4A ANO10 LOXL4 PPP1R9A PTPRZ1 HMGA2 CLPB NAIP
PDZD2 USP34 DTD1 MFN1 PEX11B UGGT1 MCCC2 NIPAL2 TMEM178B KAZN MECOM PDSS2 TPX2 GASK1B TIPE1 PAPLN IRF2 OR1L8 FAR2 ATP5PO ARHGEF9 BMERB1 KCNJ15 ANAPC1 PCLO
SMARCC1 ZNF333 CLCN5 TP63 SEMA3E LRFN5 ATP5PB PTPRM APEX1 ATP5ME DHRSX JAG2 LRP8 SEMA3D AK9 AGMO RABGAP1L PARD3B HNRNPA3 ZNG1A CROT RAB31 ARSG ATP9A WDR17
PARPBP RORA TSHZ2 GBP6 AKT3 HIPK2 HNRNPM PLCB1 VSNL1 MPRIP KLF13 RPTOR TTLL1 KIF20A CAB39L IDO1 MAPK10 PLBD1 TNS3 ANXA8L1 TOX TIAM1 ST6GAL1 PSMF1 MATN2
PRKAG1 BTRC FRMD4A SIL1 MICAL2 RUFY1 MLLT3 ANKRD11 PRKCH NHLRC1 NEK6 QTMAN PER3 COL17A1 IL1RAPL1 PCSK5 PM20D1 ANGPT1 MACROD1 TRIO ITPK1 SLC2A12 PITPNC1 HADHB FMNL3
TIAM2 FRMD3 FAABTP PPP1R7 EPB41L1 FUT8 H2BC21 TMEM135 KIZ ALPK1 IL20RA MYO1D TIMP3 SLC25A13 RCAN2 RPS6KA2 SNCA CARMIL1 MAP2K4 SYNE1 KRT5 RRAGA TNIK IQGAP2 FGF12
C1orf21 BORCS5 POTEF TENM3 LDLRAD3 GALNT2 KICS2 CSTPP1 AUH FSTL5 TUBB TLN2 TPRG1 TTC39B AFG1L LAMP1 RALGPS1 GLYAT EIPR1 CCDC148 CINP INVS CTNNA1 PRKX TRAPPC9
ECPAS SP100 C2orf68 PRKCE BNC2 PDGFD PIK3C2G ENPEP MTFR1L ANKRD44 EFNA5 BCKDHB RHBDD1 PPA2 CC2D2A DAZAP2 HNF4G ELFN2 GALNT10 SLC9A8 ADAMTS3 COG2 SLC25A12 KAT6B MSRA
DET1 DYM KDM4B SRBD1 MYLK NBEA LRRC17 ARV1 FRAS1 TNNT3 CNTRL GUCY1A2 KRT4 SUMF1 MTSS1 APP STX8 SPINK5 BIRC5 HSP90B1 XRRA1 CYFIP1 COL22A1 HNRNPA1 TMEM163
ERP27 RXRA IER5L CCSER1 CDIN1 ETV6 SPOCK1 COL4A6 SMYD3 UST TEF MAD1L1 REPIN1 EFCAB11 PAPPA SRGAP2 KIF16B MEAK7 PDIA4 MYO9A COMMD7 RARRES1 UBE4B TRPS1 IDH1
ITGB6 SLC16A2 BICRAL INSR MCTP1 FUBP1 RAG1 ETFDH FARS2 STK39 ATP7A RPL5 PCF11 THRB SEL1L SH3RF3 C5 CNTN1 SDK1 PLEKHA5 PRG2 NHP2 ARB2A P2RY2 NSMCE1
PRKG2 MEF2C COL25A1 PCDHGB6 SENP7 COMMD1 MAP4 SLC22A23 AIG1 VPS13B GJB6 LRIG3 CCDC91 RBM3 MAML2 ZNF397 WDR7 PRKD1 OLFM4 CTNND2 FGFR2

Down-regulated or lower (1139):
IL7R, ADAM28, TUBAL3, ZBTB8B, SPRED1, IQCB1, RPRD2, BNIP3L, MUCL3, DUSP6, LRAT, RDH10, ZNF197, TNFRSF10A, TSC22D3, IVNS1ABP, RRAD, GPRC5A, HHEX, ASF1B, PLSCR4, CFLAR, ZNF799, CALHM5, AKIRIN1,
C4orf54, STOX1, ANKRD37, ECM2, PPIL4, MLLT11, NUP160, CSF2, KCNK1, SGK1, RNF114, LRRC2, CRY1, ZYG11A, ZNF473, CNOT8, TMX4, ZNF215, MTARC2, EPS8L1, TXNIP, COX19, GPR161, CNN3, DBR1,
LRP12, CALB1, ENC1, TCHH, DTL, POLG2, MICB, ERVMER34-1, CCPG1, ZNF106, ARRDC4, CD83, SLC4A1AP, TNFAIP1, GPATCH2L, FAM110C, SLC25A14, CHAMP1, ZNF442, NR4A2, AMMECR1L, TMEM169, CCNT1, TRIM71, CPAP,
SLC25A25, MCMBP, FUCA1, GABARAPL1, PROCR, EXO1, SH2B3, TNFRSF10D, MEGF6, MSL1, ANKRD13A, ZNF10, DUSP4, FAXC, FAM89A, MC4R, CYB5D1, TP53INP2, RUSC1, IP6K2, RCAN1, PCLAF, ZCCHC8, ADIPOR1, SMC3,
FAM107B, ASNS, INTS7, IL1R1, CHSY1, FHDC1, ZNF611, RAB11FIP1, PPP3CA, USP44, BIRC3, SERTAD2, ZNF483, F3, PDCD1LG2, FRZB, MPP4, PEAR1, C1QTNF2, ATL1, SMIM13, RAD51C, SPRY4, ZNF250, FEN1,
SAXO6, RFC3, TOR1AIP1, SLC44A4, MMP1, TOB2, AK3, TBC1D2B, FBXO5, XKRX, MYEF2, FAM111B, TUB, ATAD5, DAB2, CHST2, PTX3, SLC12A6, ZNF229, ADPRH, NCF2, GSTM3, DMTF1, HTR1D, PRDM1,
SEMA3G, N4BP2L1, ZC3H12C, LIN54, CDC14A, TMEM237, UAP1, PCYOX1L, SLAMF9, KIF24, GLRX, SOCS3, GPR3, DLL4, SLFN12, ZNF433, CDC5L, MYCL, ITGAM, MGME1, ADRB2, RAPH1, DUSP12, L2HGDH, FZD4,
PIK3CG, CDKN1C, BCL6, KCNJ2, GNG11, PRSS36, ANKRD1, FOSL2, HAUS5, CASP3, TNFSF15, DPY19L2, NOCT, EXD1, HOXB4, KRT80, IL1A, C3orf52, APAF1, ARHGEF26, DRAXIN, RAB5IF, RRP1B, PHACTR3, DHTKD1,
PARD6B, SLFN11, ZCCHC18, CEP19, TMEM171, MUC13, STAMBP, CASP10, RTN3, CENPV, HEPHL1, TTC21B, TTC13, SEPTIN3, CCDC80, PIK3R3, TAGLN3, PTGS2, ARHGEF28, TSPYL2, RND3, CD55, FAM221A, MBD4, PTPRB,
DYNC1I1, PITHD1, DPYSL2, CDC42EP3, MNS1, SLC40A1, DNAJC22, TPR, SCML2, ZNF185, ZNF620, HBEGF, ZNF695, CTSV, TM2D2, ZNF232, SHOX2, PTPRN2, INSL4, EPN2, BDNF, TTC17, COCH, CCND3, NAMPT,
SWAP70, CASP8AP2, ZKSCAN1, TOR1B, RNF19A, CCDC93, TNFRSF9, ORC6, CCDC77, CFH, NES, DKK1, OSMR, SNAPC1, NLRP10, ACO1, PPFIA1, ZNF829, ZWINT, RWDD2A, BATF3, MTHFD2, RAVER2, CLDND1, ZBED3,
SLC7A8, BEX4, GBP1, MCM10, ZFP90, CASP4, MANSC1, MCUR1, ZDHHC13, ZNF823, CCDC15, CMKLR2, TIPARP, MND1, RRM1, RNF41, NIN, CYP27B1, KIF3C, NEMP1, SLC1A4, FBXO38, MARCHF4, TIMCC, COL1A1,
CYP2U1, EDN1, TSSK6, LPAR5, GCNA, SETD7, IL17RD, IL36RN, KLHL15, NT5DC4, SUPV3L1, OGFOD1, DUSP5, RBBP5, S100PBP, DAPP1, TTL, LACC1, NEURL3, POLR1B, ZNF790, NLRP3, SH3BGRL2, TP53BP2, CCL20,
STX11, FAM8A1, DNA2, MPHOSPH8, SLFN13, NIPSNAP3B, SCEL, ZDBF2, GADD45B, CITED2, ARMCX2, ST3GAL6, CD69, CASP7, RFLNB, SAMD5, PTGR1, E2F3, UNG, PLIN2, GCH1, MAOA, ELOVL4, SMIM29, TNFRSF19,
TRIM36, LRRC8B, RIGI, ARG2, TMEM200A, RAB3B, RTL10, NEDD9, SLC38A1, SLF2, KRT34, DMXL2, ZNF140, ERCC6, DNAJC9, KDM2B, LCMT2, MCIDAS, SAMHD1, CDK2, SLC46A3, ZNF845, TNFRSF11A, PSMC3IP, ZNF660,
DLC1, BOD1L1, FAM171B, KIF1B, RNF103, PRDM8, S1PR1, ZNF570, LRRC42, FOXO3B, TGOLN2, FAM43A, PCSK1, PDE4B, CEMIP2, CRTAC1, TFAP2C, NBPF15, ANKRD18B, STC1, TGFB3, ITM2C, TACC1, RMC1, NCAPG2,
CRISPLD2, PHF10, CSF3, ZNF217, MCOLN3, BEX2, PRR5L, ARMCX4, NUP155, ZNF318, ZIK1, GRPEL2, KCTD14, HTD2, ZBTB43, ABHD5, ZNF763, DEGS1, RNF24, STIL, ZKSCAN2, IQGAP1, FGF1, SARAF, OSR2,
SYNJ1, RAB39A, COQ10A, FANCB, RBM15, SEPTIN8, SESN2, RNF227, STMN1, ANKEF1, TMEM156, DBNDD2, NT5DC3, OSER1, XRCC2, E2F7, TMEM268, INTS6L, CXCL2, ATAD2, TMED8, CLSPN, CCN2, CABYR, BRCA1,
ESCO2, SHISA2, DLX6, FAM111A, FLT1, PTPDC1, TERF2, RBMS2, HECA, RASEF, KRT6B, KLHL42, MILR1, NFKBIZ, SLC2A3, FAT3, LRRC57, SLC25A51, OSBPL2, DOK4, FEM1C, MYO5C, ZNF641, FILIP1L, AFF4,
CDC25A, ZNF841, OLR1, MAP1LC3B, EIF1, SLAMF7, SNRK, UPF3B, PPM1K, RANBP9, MFAP5, NRIP3, KLHL8, IL1R2, PAPSS2, CDKN2B, ZSCAN29, LETM2, LGMN, MORC4, LRTM3, TRNP1, FOSB, KLHL11, LGALSL,
ATP6V1B2, SERPINB9, CEBPZ, MALT1, SLFN5, CCRL2, ZNF426, APOBEC3B, LRRC4, DUSP3, INSM2, UTP25, THBD, FNIP2, LAMP3, RAET1L, ZNF23, TXNRD1, FAM184A, NEXN, AUNIP, C4BPB, RIMKLB, IGFBPL1, LAMA4,
MYBL1, C9orf57, DRGX, STK38L, ZNF543, CDKN2AIP, ASAH2B, LIPH, CYBRD1, NCAPD3, ZBED2, AMOTL2, ZBTB21, HERC5, RNF182, S1PR3, ODAPH, AP3B2, TENT5C, APBB2, RAB32, POGLUT2, DUOXA1, PAQR3, TCP11L1,
ICAM1, SLC19A1, CGAS, EIF4EBP2, NOSTRIN, MCM8, MRPL32, PALB2, TULP3, WT1, SNAP29, LOXL3, MYCT1, RNF141, POLE3, NBR1, ZNF275, GAPVD1, SEC14L1, POLR3C, NCEH1, RRAGD, WNT3, OAT, MMP19,
RNF34, PHLPP2, ZNF850, SLC22A15, KANK2, DLX1, SIX3, ZNF724, POPDC1, STC2, TUBB2B, EOMES, TTLL7, CDC45, BTG3, PDE4DIP, PHTF1, ZNF607, EAF1, LAYN, ZNF883, MOAP1, JOSD1, ZNF445, HOXA5,
DLX5, IFNAR2, C11orf21, FAM53C, TBX3, SLC30A4, RNASE7, CDK5R1, NDUFA6, GPR143, PCM1, ARRDC3, TTF1, NAP1L4, CENATAC, SBDS, PIP5K1A, DENND11, RBM17, C11orf52, SRPX2, SENP5, SOAT1, ERFE, GFOD1,
TSPAN2, FN1, RGS4, LATS2, TRIM45, ASB1, STYK1, SPICE1, AKAP5, DUSP14, PPP1R3B, MTARC1, FAM216A, EPPK1, MYB, EXO5, IL33R, TCIM, FSTL1, MCM4, MASTL, ACAA2, HDIP1, ULBP3, MXD1,
HEG1, GFPT1, GARRE1, SERPINB8, PDHX, CYP26B1, FECH, TSC22D1, BRIP1, CHAF1B, EPG5, TRAF5, RIPK2, CCDC150, KLF6, AAGAB, GLIPR2, TJP1, FANCI, KAT7, KLHL23, LHX9, MACO1, FERMT2, PNMA2,
ANKRD18A, STX3, SP8, KCNG3, BLTP3A, ZSWIM4, TOR1AIP2, INA, MACF1, JPT2, AREG, TMEM40, RAD51AP1, HIVEP1, SLC31A2, E2F8, ZNF28, SP6, UBXN7, SH3TC2, TMPRSS11D, RNF168, CENPU, INHBA, VXN,
UBE2T, RGS2, ULBP1, MAFG, MSANTD3-TMEFF1, VCAN, NKX1-2, TRPC1, PDGFB, ZNF761, SCARF1, TRAF6, HOXB8, CSGALNACT2, SPARC, CCP110, FLRT3, IL1B, NEDD4L, BDH2, ENDOU, PTPRR, NPL, MKRN2, CLIP1,
IRGQ, NABP1, MCFD2, ZNF711, ZNF550, NEURL1B, CENPN, BTG1, AHCYL1, BCL2A1, TFCP2L1, RIPPLY3, AKNAD1, HOXB3, SDE2, MAP2K1, IL11, HOXB9, HPCA, HHIP, MTCL1, TAF5, SLC9A2, NSD3, ZNF419,
ZNF700, DNAJA4, CCDC71L, HELLS, GCC1, ADAMTS9, ESM1, EPOR, ULK2, TTPAL, KLF2, PLCXD2, GDNF, CXCL6, DSN1, AOX1, ZNF699, ULBP2, CSRP1, CCDC134, IDS, KBTBD2, ZNF90, PAG1, ZNF93,
TIFA, DCAF12, PABIR3, SOD2, RABGEF1, ZNF813, PCDH9, SERPINB2, SAV1, WDR47, DSCC1, AP3M2, MFSD11, AIF1L, BTG2, NWD2, GOLGA8F, POLR2D, TMEM97, ACTRT3, TEX30, SGCB, FSBP, PPM1D, LYPD6,
BRPF3, PRELID3A, TCF19, PRPF4, EIF5A2, RFC5, GAN, TXNL4B, GPR176, DDX52, BLM, PRPS1L1, SALL4, C9orf72, CCNE1, ZNF701, TXK, ATP6V1D, CCDC112, STRIP2, FUCA2, FKBP5, TRIB1, TNFRSF11B, TOPORS,
ZNF443, LUZP1, PEA15, NCR3LG1, EVI2B, PIP4K2C, SLC27A2, CLDN23, NKX3-1, RB1, IFIT2, DONSON, TGFA, OXGR1, ZNF382, AS3MT, RFWD3, NRBF2, JAG1, DCUN1D2, IGSF10, ZNF85, TCEAL6, RFC4, ANKRA2,
ADAMTS6, NUAK2, EHD1, TRPA1, GNE, SGIP1, SERPINB10, SLC6A11, CIMAP3, DHX34, ZBTB38, PARP2, STARD13, KCNS1, MAP1B, TRMT6, TMEM151B, RNF8, ALDH9A1, VPS37A, SLC39A8, SECISBP2L, TERF2IP, ING3, B4GALNT1,
GADD45A, TJP2, TUFT1, HPS5, RASL11B, GREM1, MATCAP2, USP53, LONP1, SCAF4, FOXRED2, BRCA2, CYTH1, CASP2, TSTD2, ABL2, SLC25A30, RGS9BP, ZNF410, RRM2, UBR7, SLU7, FZD1, RSRC2, PLA2G4D,
KDM3A, PLAGL1, KLHL7, RNF43, PTGER4, KATNAL1, DACT1, B4GALT4, NFXL1, BMP4, TFPI2, CXCL3, PNKD, UBE2A, EPOP, CFAP251, PANK2, RGCC, ASB7, OSBPL11, TOP3A, KCTD6, SPATA31H1, ADAMTS1, TOPBP1,
ZNF585A, ZNF200, PTPMT1, EDRF1, KLHL21, RMDN3, CCDC181, USP37, JUN, NANOS1, TNFSF18, RIBC2, KLF11, JCAD, PIK3AP1, MUSK, TMSB15B, MARVELD3, NPC1, HEATR5A, LHX1, CNOT9, WDR76, YPEL1, IL6,
HLA-E, NEIL3, TRIM35, CXCL5, SYDE2, GPR19, GMNN, VSIG10, IL18R1, ATF3, PELI1, SLBP, ANXA5, CBL, PIM2, KRABD4, BRI3BP, RAD51, SLC41A1, TMEM106C, BMP2, CXCL8, SLC25A21, TOB1, CCNE2,
CD274, ARPC5L, RUNDC1, CEACAM1, TMEM98, CREB5, TLR4, PRXL2A, ZNF490, CAVIN4, NDRG4, MRM2, HMSD, YPEL5, JADE3, ZNF347, CEP76, BNIP3, DEPDC7, MAFF, GID4, ZNF600, CAVIN2, EPB41L5, DDIT4L,
TMEM255A, MPPE1, BCAR3, SAMD4A, CPEB4, NPAT, TUBA1A, NAT8, GLRB, SERPINB7, STX2, AMACR, G0S2, GPR137C, ARL2BP, DOCK9, UHRF2, TAGAP, CDCA7L, FGF5, GPR55, ZNF792, ZNF525, CEP152, CD200,
RND1, TEX14, DCUN1D3, IL23A, ZNF184, RBM22, RBM24, TNFRSF10B, OFD1, DYRK3, SYNM, TENT5A, ELOVL7, AKAP9, SMYD4, DDX55, SMIM44, DCLRE1B, ZNF625, TMPRSS11E, WIPF3, ZRANB1, PDLIM3, DNAJC18, GINS4,
SDR42E1, FOS, IKZF3, USP49, APOLD1, DDX60L, APLP1, CDC6, CHMP4C, TEX2, ZNF415, TNFAIP3, PGM2L1, ATOSA, CHIC2, ATP6V0A2, NSG1, GPRC5B, OGFRL1, CEP295, SERTAD4, NUAK1, ADAMTS5, MGA, PDGFRA,
CSRNP2, HOXA1, LHX2, RASSF2, LPL, MYORG, SPRED2, FBXO21, CXCL1, SDC4, SLC38A3, TLCD5, TXNDC16, SOX9, CA2, TLCD4, NIPA1, ICMT, STAMBPL1, CHMP5, ITPRIPL1, RELL1, BCL11B, CPLANE1, ENTPD4,
CHRNA5, SIRT1, EZH2, VSIG2, ADI1, ETV1, DHX33, TWIST1, GPT2, FOXE1, TTC9, AKAP12, MAFB, KIFBP, PMAIP1, GBX2, QPCT, ERN1, MGLL, ELOA, FZD5, CXCR4, FAM161A, RPRD1B, NBPF8,
GJD3, ZNF530, PPP1R15B, POLD3, VEGFA, LPIN2, SLC20A1, TPST1, PTGS1, ALS2, GCC2, SPDL1, ZNF878, HPSE

Gene set: GSE235066 4 V 5 CISPLATIN HUMAN
Study: GSE235066
